# CPC006 NCIH596 6H-BRD-K41859756-10.0

Organism: Homo sapiens
Source: Enrichr library LINCS L1000 Chem Pert
Set type: genes differentially expressed after treatment with a drug or compound
Resource: https://clue.io/

Up-regulated or higher (101):
- AAK1 (AP2 associated kinase 1)
- ABCA5 (ATP binding cassette subfamily A member 5)
- ACTL7A (actin like 7A)
- AIMP2 (aminoacyl tRNA synthetase complex interacting multifunctional protein 2)
- ARID1A (AT-rich interaction domain 1A)
- ASRGL1 (asparaginase and isoaspartyl peptidase 1)
- ATP11B (ATPase phospholipid transporting 11B (putative))
- ATP2C1 (ATPase secretory pathway Ca2+ transporting 1)
- AURKA (aurora kinase A)
- BCL2 (BCL2 apoptosis regulator)
- BSPRY (B-box and SPRY domain containing)
- C5 (complement C5)
- CDHR1 (cadherin related family member 1)
- CIB2 (calcium and integrin binding family member 2)
- CNTN1 (contactin 1)
- CORIN (corin, serine peptidase)
- CORO1A (coronin 1A)
- CRTC3 (CREB regulated transcription coactivator 3)
- CRY2 (cryptochrome circadian regulator 2)
- CSHL1 (chorionic somatomammotropin hormone like 1)
- CUL5 (cullin 5)
- CYP2E1 (cytochrome P450 family 2 subfamily E member 1)
- DDX10 (DEAD-box helicase 10)
- DICER1 (dicer 1, ribonuclease III)
- DNTTIP2 (deoxynucleotidyltransferase terminal interacting protein 2)
- EDA2R (ectodysplasin A2 receptor)
- EDNRB (endothelin receptor type B)
- EIF4B (eukaryotic translation initiation factor 4B)
- ERC2 (ELKS/RAB6-interacting/CAST family member 2)
- EYA2 (EYA transcriptional coactivator and phosphatase 2)
- GDI2 (GDP dissociation inhibitor 2)
- HLA-B (major histocompatibility complex, class I, B)
- HNRNPA3 (heterogeneous nuclear ribonucleoprotein A3)
- HSP90B1 (heat shock protein 90 beta family member 1)
- IGFBP1 (insulin like growth factor binding protein 1)
- ITCH (itchy E3 ubiquitin protein ligase)
- ITIH4 (inter-alpha-trypsin inhibitor heavy chain 4)
- MELK (maternal embryonic leucine zipper kinase)
- MNAT1 (MNAT1 component of CDK activating kinase)
- NPEPL1 (aminopeptidase like 1)
- NQO2 (N-ribosyldihydronicotinamide:quinone dehydrogenase 2)
- PCMT1 (protein-L-isoaspartate (D-aspartate) O-methyltransferase)
- PHGDH (phosphoglycerate dehydrogenase)
- PKLR (pyruvate kinase L/R)
- PLP1 (proteolipid protein 1)
- PLS3 (plastin 3)
- PLSCR2 (phospholipid scramblase 2)
- PLSCR4 (phospholipid scramblase 4)
- PLVAP (plasmalemma vesicle associated protein)
- PLXDC1 (plexin domain containing 1)
- PLXNA1 (plexin A1)
- PLXNB1 (plexin B1)
- PODXL (podocalyxin like)
- POLR2J (RNA polymerase II subunit J)
- POLR3F (RNA polymerase III subunit F)
- POP5 (POP5 ribonuclease P/MRP subunit)
- PPP1R14B (protein phosphatase 1 regulatory inhibitor subunit 14B)
- PRX (periaxin)
- PTMA (prothymosin alpha)
- REEP4 (receptor accessory protein 4)
- RFPL2 (ret finger protein like 2)
- RFX1 (regulatory factor X1)
- RGS5 (regulator of G protein signaling 5)
- RIMS2 (regulating synaptic membrane exocytosis 2)
- RNASEH2A (ribonuclease H2 subunit A)
- RPA1 (replication protein A1)
- RPAIN (RPA interacting protein)
- RPL18 (ribosomal protein L18)
- RPL31 (ribosomal protein L31)
- RREB1 (ras responsive element binding protein 1)
- SERPINB13 (serpin family B member 13)
- SERPINB3 (serpin family B member 3)
- SIKE1 (suppressor of IKBKE 1)
- SLC22A1 (solute carrier family 22 member 1)
- SLC22A5 (solute carrier family 22 member 5)
- SLC25A1 (solute carrier family 25 member 1)
- SLC29A1 (solute carrier family 29 member 1 (Augustine blood group))
- SLC30A10 (solute carrier family 30 member 10)
- SLC35E2A (solute carrier family 35 member E2A (pseudogene))
- SLC38A6 (solute carrier family 38 member 6)
- SLC38A7 (solute carrier family 38 member 7)
- SLC3A2 (solute carrier family 3 member 2)
- SNAPC3 (small nuclear RNA activating complex polypeptide 3)
- SOD2 (superoxide dismutase 2)
- SOX11 (SRY-box transcription factor 11)
- SPINK2 (serine peptidase inhibitor Kazal type 2)
- SPN (sialophorin)
- SPPL2B (signal peptide peptidase like 2B)
- SQLE (squalene epoxidase)
- SRC (SRC proto-oncogene, non-receptor tyrosine kinase)
- SRGN (serglycin)
- SRPK3 (SRSF protein kinase 3)
- SSTR3 (somatostatin receptor 3)
- STX1A (syntaxin 1A)
- TCF7 (transcription factor 7)
- UBE3C (ubiquitin protein ligase E3C)
- VCAN (versican)
- VEGFA (vascular endothelial growth factor A)
- WASHC3 (WASH complex subunit 3)
- YJU2 (YJU2 splicing factor homolog)
- ZNF586 (zinc finger protein 586)

Down-regulated or lower (71):
AMDHD2, KCNJ1, BMAL1, PSD4, DSN1, LYST, ADAMTS7, ELOB, RACK1, EAF2, ARPC2, GINS2, IGF2R, ARHGDIA, AOX1, NRF1, TNK2, MAP4K1, GFPT1, LARP1, JADE2, BABAM2, CSGALNACT2, ECPAS, COX7A2,
MZF1, IPO7, CCL18, NRSN2, COCH, LILRA5, ATP6V1C1, KRT19P2, IDH2, NRTN, DDX19A, DLEC1, KIAA0319L, NRG1, CAPRIN1, ADCY9, TPI1, CTTN, HNRNPF, KLK13, CRIPT, CCND3, ADGRE5, BAD, ATP2B3,
ATP9A, CALU, NUMA1, ACAA1, TNFRSF11A, OR7E47P, IGFALS, TM4SF1, CNOT6, BCLAF1, PMVK, NRG2, ATP2B1, DPT, ACSBG1, PROM1, NALF2, CARMIL1, DENR, CD8B, ACOX1
